Gene list: CPC006 VCAP 24H-pik-90-10.0
Species: Homo sapiens
Database: Enrichr library LINCS L1000 Chem Pert
Set type: genes differentially expressed after treatment with a drug or compound
Resource: https://clue.io/

Up-regulated or higher (26):
- AASS (aminoadipate-semialdehyde synthase)
- ABCA5 (ATP binding cassette subfamily A member 5)
- AHNAK (AHNAK nucleoprotein)
- ATP8A2 (ATPase phospholipid transporting 8A2)
- AZU1 (azurocidin 1)
- BET1 (Bet1 golgi vesicular membrane trafficking protein)
- CAV2 (caveolin 2)
- CCNA2 (cyclin A2)
- CDC14A (cell division cycle 14A)
- CFAP68 (cilia and flagella associated protein 68)
- CRLF1 (cytokine receptor like factor 1)
- ERC2-IT1 (ERC2 intronic transcript 1)
- GAPDH (glyceraldehyde-3-phosphate dehydrogenase)
- GNA11 (G protein subunit alpha 11)
- GPHN (gephyrin)
- HIC2 (HIC ZBTB transcriptional repressor 2)
- HOXA11 (homeobox A11)
- INE1 (inactivation escape 1)
- KIF18B (kinesin family member 18B)
- LMO4 (LIM domain only 4)
- LST1 (leukocyte specific transcript 1)
- NEUROG3 (neurogenin 3)
- NR4A3 (nuclear receptor subfamily 4 group A member 3)
- PRDM5 (PR/SET domain 5)
- TBC1D1 (TBC1 domain family member 1)
- TCF12 (transcription factor 12)

Down-regulated or lower (52):
ATP6V0A1 CNOT4 GRK3 TRAM2 PRKACA GABRG2 AMD1 EED CDC16 CLASP2 GPR65 DAXX ATP6V1D SACK1E GUCA2B GUCY1A2 ABHD2 MYL9 CES3 P4HA2 CEP97 CFLAR CHIC2 LYRM1 HNRNPH2
ASB1 PLEKHH3 FUBP1 CRYBB1 STAT5B DUSP3 LAGE3 FLJ11292 DBN1 KCNS3 ARL1 CIAO3 TGFBR2 CDK2 BCL6 COL5A1 DNAJC9 CHMP6 CD86 FOLH1 PSME2 RETREG2 CALR ANKRD36BP2 ADCY1
FBXW4P1 GK
